# GSE124014_0_v_1_nnmt_mouse

Organism: Mus musculus (genes given as human orthologs)
Source: Harmonizome dataset RummaGEO Gene Perturbation Signatures
Set type: gene perturbation
Association: gene-gene perturbation associations by differential expression of genes across RNA-seq samples from NCBI GEO
Measurement: gene expression by RNA-seq

3t3 ctrl replicate cell line fibroblast control mouse fibroblasts expressing construct vs 3t3 nnmt replicate cell line fibroblast overexpression mouse fibroblasts expressing construct (RummaGEO, )

Increased expression (246):
AAGAB, ABCC4, ACTA2, ADAM9, ADAMTSL1, ADAT1, ADGRG1, ADM, AFF3, AGA, AGT, AKR1E2, AMACR, AMPD3, ANP32A, ANPEP, AP1S3, APMAP, APOBEC3H, ARHGAP28, ARHGAP29, ARHGEF9, ARL4D, BAG2, BBX,
BDH2, BFAR, BMPER, BRIP1, BTG3, C1QTNF3, C21orf91, CBLB, CBR4, CCDC47, CCDC80, CCN4, CCN5, CDC42EP1, CDC42EP3, CDH22, CDK18, CHID1, CHTOP, CNN3, COL12A1, COL5A2, COL8A1, CORO2B, COTL1,
CP, CPOX, CPSF7, CRISPLD2, CRYZL1, CSTF2T, CTH, CTSK, CTXND1, CYP1B1, DCLK1, DCTD, DDX42, DDX51, DERL1, DHRS7, DHX58, DPEP1, DROSHA, DSE, DYRK1A, EARS2, EBAG9, ELMO1, ENKD1,
FAF2, FAM107B, FAM114A1, FAT2, FIBP, FILIP1L, FOXF1, FOXRED2, FST, FSTL1, G0S2, GABPA, GANAB, GART, GEMIN4, GFPT1, GLIS3, GLYR1, GOLIM4, GPR137B, GPR176, GRAMD2A, GSDMD, GTF2E1, GTPBP6,
HACD2, HAX1, HCK, HERPUD1, HLCS, HSPA13, ID4, IFI30, IFT172, KCNJ15, KCNN1, KIF3B, KLHL22, LGALS8, LMAN1, LMO7, LOX, LPIN3, LRRN4CL, LSP1, M6PR, MAP3K5, MAPK1IP1L, MASP1, MFAP5,
MMP16, MMP9, MTRR, MTTP, MUSTN1, MYL9, MYZAP, NAA50, NDRG1, NFX1, NHERF1, NINJ1, NPNT, NSUN3, OTULIN, P3H2, P4HA1, PAIP2, PAPSS2, PAWR, PCOLCE, PDE1A, PDIA5, PELO, PFKFB3,
PHLDB2, PI15, PIGK, PIP5K1A, PKD2, PLA2G12A, PLCL2, PLEKHG4, PLK2, PLPP1, PLXNA2, PODNL1, POGLUT1, POGLUT2, POU6F1, PPFIBP1, PRDM15, PRKCI, PSD, PSPC1, PSTPIP1, PTP4A3, PTX3, QTRT2, RAB23,
RAB6B, RAD9B, RASSF5, RCCD1, RFC1, RHBDD1, RHPN1, RIOX2, RIPK3, RTN4IP1, SARAF, SDAD1, SEC16B, SEC22A, SEMA3C, SERINC3, SERPINE2, SERPINH1, SGMS1, SH2D4A, SHQ1, SLC19A1, SLC25A17, SLC2A13, SLC33A1,
SLC4A1AP, SLC7A1, SLC9A9, SLPI, SMARCC1, SNAP47, SNX18, SOD3, SPARC, SPART, SPRING1, SRP72, SRPX2, ST13, STAMBPL1, STX16, SULF2, SUMF1, SWAP70, SYTL2, TARS2, TBX18, TGIF2, TIMP4, TLR5,
TMEM37, TMEM45A, TOMM70, TPD52, TPM1, TPM2, TRIM66, TSHZ3, TSKU, TVP23B, UBA5, UBE2G1, UGGT1, URB1, VDR, VLDLR, XAF1, XPNPEP3, YDJC, ZCWPW1, ZGPAT

Decreased expression (392):
ACKR3, ACOT9, ACSL4, AFDN, AHI1, AIFM1, AIM2, AKIRIN1, AKR1A1, ALDOA, AMMECR1, AMOT, ANKRD52, AQP1, ARAF, ARL4A, ARMCX3, ARPC2, ASB4, ATP10A, ATP11C, ATP2B4, ATP5IF1, ATP6AP1, ATP6AP2,
ATP6V0B, ATRN, ATRX, AXL, B3GNT5, B4GALT5, BCAP31, BCOR, BEX3, BGN, BLTP2, BNC1, BRCC3, BRINP1, BTBD7, C2orf69, CACHD1, CAP1, CCBE1, CCDC120, CD34, CD99L2, CDAN1, CDK16, CDKL5,
CDS2, CENPB, CENPV, CEP128, CETN2, CFLAR, CHRNB1, CHST7, CLIC1, CLPTM1, CNST, COX7A2L, CPE, CRABP1, CSRP2, CTNNAL1, CUL4B, CYFIP1, DCBLD1, DDHD1, DEFB130B, DENND4C, DHCR24, DIAPH2, DMXL2,
DNAAF9, DOCK7, DSEL, EBP, EFCAB14, EFNA5, EGLN1, EHD4, EID2, EIF1AX, EIF3I, EIF4EBP2, EIF4G3, ELAVL2, ELF4, ELOA, ELOVL1, EMD, ENTR1, EPB41, ERCC1, ERI3, ERRFI1, ETV1, ETV4,
ETV5, EVL, EXOSC10, EZR, FAAP24, FADS2, FAM171B, FAM3C, FAM50A, FANCA, FBLN5, FBXL17, FBXO45, FGD1, FHIP2A, FHL3, FLI1, FLVCR1, FRY, FTL, FTSJ1, FZD5, GABBR1, GLA, GLO1,
GLUL, GNB1, GNL3L, GOLM2, GPKOW, GPR149, GPR161, GPR85, GPRASP1, GPS2, GRAMD1A, GRIA3, H2AX, HCCS, HMGB3, HMGCR, HMGCS1, HNRNPH2, HOXB6, HOXB9, HTATSF1, IAH1, IDH3G, IDS, IGBP1,
IL11, INSIG1, IQGAP3, IRAK1, ITGA6, ITGBL1, ITSN2, JAK1, JMJD7, JMJD8, KCNAB1, KCNN4, KDM6A, KIAA1217, KIF1B, KLHL23, KMT5C, KPNA6, LEPROT, LGR4, LHX6, LIG1, LIPG, LPCAT1, LRCH2,
LRP8, LRRC41, LSS, LURAP1L, LUZP1, MAGED1, MAGEE1, MALT1, MAOA, MARCKSL1, MAST2, MCAM, MCFD2, MCM6, MECP2, MED14, MERTK, METRN, METTL26, MFSD2A, MID2, MIER1, MKNK2, MORC4, MORF4L2,
MOSPD2, MPDZ, MPP1, MRPL37, MRPS15, MSH2, MSH6, MSL3, MSLN, MSN, MTAP, MTMR4, MYL12B, NAA10, NAPA, NCBP2AS2, NDN, NDUFA1, NDUFA10, NDUFB10, NDUFB11, NET1, NEURL1B, NHS, NKAP,
NLRC5, NONO, NOVA1, NPC2, NPDC1, NR2F2, NRDC, NSDHL, NUDT3, OLFM3, OPHN1, OSTM1, PABPC4, PCDH19, PDHA1, PDK3, PGK1, PGRMC1, PHF8, PIGQ, PIK3C2B, PITHD1, PLAU, PLEKHA7, PLS3,
PMVK, POF1B, POLA1, POLG, PPP2R5D, PRDM2, PRDX4, PREX2, PRKAG2, PSMD8, PTCH1, PTP4A2, PTPN9, PTPRK, QNG1, QPCTL, RAB29, RALGAPA1, RAP2C, RASA1, RBBP4, RBBP7, RBM3, RCAN2, RCN1,
REEP3, RENBP, REPS1, RFTN2, RLIM, RNF103, RPL10, RPL11, RPL28, RPL37A, RPL7A, RPS11, RPS14, RPS15, RPS16, RPS17, RPS4X, RPS6, RPS6KA3, RPS6KA6, RRAGC, RTKN2, RUFY1, RXYLT1, SAE1,
SCMH1, SCML2, SCRN1, SERF2, SERTAD1, SET, SGPL1, SH3KBP1, SHROOM4, SLC16A13, SLC25A10, SLC25A5, SLC26A1, SLC4A8, SLC6A8, SLC9A6, SMC1A, SMOC1, SMS, SNRPB, SNX30, SNX9, SOCS5, SOCS6, SOCS7,
SPACA6, SPATS2L, SPIRE1, SPRED1, SPTLC2, SRSF4, SSR4, SSRP1, ST6GALNAC6, STAG2, STARD4, STING1, STK39, STRN4, STXBP5, STYK1, SUMO3, SUV39H1, SVBP, SYN1, TADA1, TAF1, TAFAZZIN, TBC1D8B, TCEAL9,
TFE3, TICRR, TINAGL1, TMEM158, TMEM179, TMEM234, TMEM47, TMEM88, TMSB4X, TMTC4, TOMM20, TTC7A, TTL, TTLL10, TUBA1A, TUBB, TUNAR, TWIST2, TXNRD2, UAP1, UBA1, UBE2A, UBL4A, UBQLN2, ULBP1,
UQCRH, USP12, VIM, VIP, WDR13, WNT5A, YBX1, YIPF6, YWHAQ, ZBTB33, ZBTB45, ZC4H2, ZDHHC18, ZDHHC9, ZNF318, ZNF449, ZNF618

Study: GSE124014
Link: https://rummageo.com/term-search?q=GSE124014
